Set: EIF2AK3 knockdown 96h PC3
Species: Homo sapiens
Database: Enrichr library L1000 Kinase and GPCR Perturbations
Set type: genes differentially expressed after knockdown, knockout, mutation or overexpression of the named gene
Resource: https://clue.io/

Up-regulated or higher (300):
AARS1, ADGRE3, ADPRH, AKAP13, AKAP4, AKAP8L, AMELX, ANKMY1, AP5Z1, APC2, ARHGEF2, ARHGEF7, ASCL3, ASPSCR1, ATF6B, ATF7, B3GALT4, BAZ2A, BICRA, BLCAP, BRD4, BTRC, C2CD3, CACNA1B, CBLB,
CC2D1A, CCDC186, CCDC57, CCDC7, CD2BP2, CDADC1, CDH22, CDKN1A, CEACAM21, CEP131, CEP162, CFAP70, CFAP74, CGGBP1, CHRD, CLCN7, CLCNKB, CLEC16A, CMKLR2, CMTR1, COL4A3, CPS1-IT1, CSNK1D, CTAGE1, CTDSP1,
CUL9, CYP4F11, CYTH1, DCAF13, DCAF4, DCTN1, DCUN1D2, DDX49, DEFB126, DENND2A, DHRS12, DLGAP4, DNAJC16, DNAJC28, DNAJC3, DNAJC8, DOCK6, DOCK9, DPF3, DRICH1, E2F1, EDC4, EGR1, ELSPBP1, EXOC7,
FAM76A, FARP2, FBXO46, FHIP2B, FNDC11, FOXN2, FOXO4, FOXP3, FSTL4, FUT5, FZR1, GAB1, GAPDH, GAPDHS, GFOD2, GID4, GIGYF2, GLP1R, GM2A, GMEB1, GMPPA, GON4L, GPATCH2L, GPATCH4, GPX5,
GRIA4, GRIK1, GRK4, GSTCD, GTF2A1, GTF2E2, GUCY1A2, HECTD3, HHAT, HMGXB3, HMOX1, HOXD9, IL23A, INSL6, IQCE, IRGQ, ITGB1, KANK3, KCNA10, KCNA4, KCNK15, KEAP1, KIAA0087, KIR2DL4, KLF12,
KLHL1, KNOP1, KRTAP2-4, KRTAP4-7, L3MBTL1, LAMC3, LIG4, LIMK1, LINC02249, LMBR1L, LMTK2, LOC100131510, LOC100287483, LRCH1, LYPLA2, MADD, MAGEB3, MARK2, MARK4, MASP1, MAST2, MAU2, MED12, MED31, MEGF8,
MGAT1, MKRN3, MMP24, MORC2, MRTFA, MTHFSD, MUL1, MYF5, NAA60, NCLN, NCOA3, NEU2, NEURL1, NEUROD4, NFKBIL1, NOP14-AS1, NPC1, NSD1, NUDC, NUFIP1, NUP214, NXF2, OR7E24, OSBPL10, OTUB1,
PAK4, PAPPA2, PAX5, PCDHGB6, PDCD6, PEF1, PFDN6, PHF7, PHF8, POLR2A, PPARA, PPARD, PRDM2, PRMT2IP, PROSER1, PROZ, PSEN2, PSG1, PSG11, PSG2, PSG3, PSG7, PSG9, PTDSS2, PVT1,
QTMAN, RAD52, RANBP10, RANBP3, RAP1GAP, RARS2, RCN3, RECQL5, RGS6, RMND5B, RNF121, RNF17, RNF185, RNF40, RNLS, RPS20, RPS27A, RPS28, RUNX1, RUSC2, SAFB, SAFB2, SAMD14, SART1, SEMA3D,
SEPHS2, SFSWAP, SIN3B, SIPA1L3, SLC12A3, SLC22A6, SLC25A30, SLC48A1, SLC4A5, SLC5A5, SMYD5, SOCS7, SP2, SPATA2, SQSTM1, STK25, SUGP1, SYF2, TAF1, TAF4, TAF7L, TAS2R14, TBCD, TCL6, TEX261,
TEX41, TFE3, TK2, TMEM222, TP63, TPT1, TRAPPC9, TRAV8-3, TRIM48, TRMT1, TRPM3, TSHZ2, TUT1, UBC, UBE2O, UBN1, UBOX5, ULBP1, UPF1, VN1R1, VPS13D, VSTM4, WBP4, WDTC1, WFDC8,
WHRN, WIZ, WRAP73, ZBTB40, ZCWPW1, ZFAND3, ZFPL1, ZFTRAF1, ZKSCAN5, ZNF133, ZNF155, ZNF221, ZNF224, ZNF287, ZNF3, ZNF337, ZNF384, ZNF444, ZNF484, ZNF506, ZNF688, ZNF696, ZNF79, ZSWIM8, ZZEF1

Down-regulated or lower (300):
NUP54, NF2, CNTLN, SMAD9, ZBTB1, FBXO5, DYM, BCAP29, HDAC3, CENPQ, FHL2, KIF18A, SMO, IFNA8, FLJ13224, STAG3L4, RPL7, PHAF1, TUBGCP5, ANGEL2, NUDT21, ING2, PCMT1, MRE11, LRRC41,
RPLP0, FZD9, KCNH1, DLGAP2, CTAGE11P, SLC25A21, UBE2L3, ABCC9, FOXD3, HOXA2, ZNF324B, HTR1D, HSD17B10, LINC00328, DNM1, FAM114A2, GJA9, SEC14L3, PLA2G3, ACOXL, UBA3, PRIM2, ZNF771, RBMS2, PRO2012,
IRGC, MIA2, ZNF41, RPL17, SPO11, CCNB2, SMPD2, USP53, CDC20, SUMO1, PCNP, BNIP3, RPS12, LRIT1, ASIC3, CDKN2A, SCN2B, GRM7, XRCC6, ATAD5, CENPI, TUBB6, ZPR1P1, TM2D1, UCHL5,
NCBP1, ADAM5, NME8, SNTB2, TRPC3, NCKIPSD, HMG20B, BPESC1, HTR6, PTGER1, SEPTIN2, TPI1, KDM4D, ASIC2, KNL1, HIC1, MROH9, CLOCK, LOC100294145, ADRB1, SLC25A42, ERCC6L, RPS6, CAMK4, TRPC1,
SDHD, EEF1AKMT2, UBE3A, CINP, ICE2, BRIP1, HTR7P1, FAABTP, FBXO22, NUP88, ZSWIM1, FOXB1, SSTR1, HMMR, POU3F3, VENTXP1, LOC100131298, RPA1, LLPH, ETV2, CDY1, TIMM17A, MAGEC3, CYCS, ADRA1A,
MBTPS2, H2BC11, SKA1, PREX2, YEATS4, TUBGCP2, KIF15, DSCC1, PLEKHH3, SLCO1A2, DRD4, SGCB, MOS, SLC8A1, ANKRD2, SHMT1, ANAPC1, PARPBP, AVPR2, VPS53, ROR1, ZNF613, XYLB, CDC25C, IHH,
MRPL3, GFRA2, INVS, HEMK2, TCP11L1, KIF2A, CYREN, INTS14, USP24, GLRA1, COL19A1, RGS7, SHH, RAB3D, CHM, ME2, STAMBPL1, LRRC40, TAF9B, TOR1AIP1, RPL27, GINS3, PHTF2, PPIAL4A, TPM1,
H2BC15, FOXL1, SOX30, GTSE1, EXOG, SLC14A2, CYRIB, BBS7, HJURP, GART, BBS4, PGM1, CEP152, GPR68, EXOC6B, RHOT1, CCT2, HCRTR1, CFAP68, TPGS2, NPHP1, ITSN1, ABI2, RPS3A, OR10C1,
EIF5, BMP8B, SEPTIN7, CD44, SARDH, ASCL2, NTSR2, PPP2R5A, EFNA2, OR7A10, HNRNPA3P1, MBNL1, CDH8, WNT1, YIF1B, NECTIN1, VHL, SLC19A4P, PTTG3P, RINT1, PLK4, ARHGAP11A, TFDP3, NDUFA5, H4C7,
CYP2F1, RBM34, SCN5A, MIOS, PTPN9, NEK2, TNK1, GIPR, APBB1, PIK3R2, EMC9, ATP8B3, COPS2, CORT, RAN, KIR3DX1, RORB, GPR22, PCNX1, GLMN, STEEP1, RNF2, DRD3, CATR1, THOC5,
CCAR2, OR3A2, FOXD2, CYP2C19, NIN, NIPSNAP1, OPRM1, UNC93A, FBXO4, FAM224A, LGALS14, EIF3J, ELAC1, CRYGC, CDCA3, MAP2K5, RPS15, RANBP1, ATXN7L1, ZBTB6, KIF11, PPIE, USP49, PGRMC1, SOX14,
LOXL2, PCBD1, ALLC, ITGAE, CACYBP, GPR25, PSMB10, LOC100507164, PRDM5, DGCR11, GP5, SLC5A4, BUB1, TSSK1B, GRM8, QPCTL, TNFSF11, GAD2, ZNF614, RASA1, SIGLEC8, KRTAP1-3, ADRA1D, GRIN2D, IQSEC2
